Organism: Homo sapiens
Source: Harmonizome dataset CMAP Signatures of Differentially Expressed Genes for Small Molecules
Set type: small molecule perturbation
Association: gene-small molecule associations by differential expression of gene following small molecule perturbation
Measurement: gene expression by microarray

Increased expression (100):
ZNF783, RYR2, CAMK2G, SGSM2, SATB2, NAIP, SSX2IP, TREX1, ST20, AAGAB, YPEL1, ZNF444, LIN7A, PIDD1, ZNF180, LRRC61, ZNF8, MMP17, ACOT11, ARVCF, TSC22D4, ZFP36L2, LOC157562, ZNF34, TOM1,
RASAL1, RIMS2, CYP26A1, DGKE, PDK2, CLCN2, SCAND2P, ARHGAP45, IDS, ROM1, ZNF665, SMAD1, ARHGAP33, DDR1-DT, SP100, CTAGE9, PAIP2B, ARHGAP1, GNL3LP1, PIGL, COX11, TAF1C, SLC16A10, LRRC23, CTDP1,
TCP11L1, ATP9A, EIF4G3, RPL35A, SLC15A1, PPFIA3, PKP2, PGGHG, FSCN1, KMT2A, RAD52, MED6, ATP6V0E1, CCNK, EVA1B, ZNF589, BUB1, HNRNPUL2, FLJ11292, RTEL1, PCDHA5, RNASEH2B, INKA2, DVL2, RUNX1,
DHX35, CEP290, HFE, ZDHHC11, HSF4, RNF170, WDFY3, ARL4C, RYR1, SPHK2, MVP, SCAMP1, ITGA3, DBN1, AQP3, TMSB4Y, LHX1, PHF20, CA4, USP27X, BCL2L10, SAFB2, CUL3, DST, SP1

Decreased expression (98):
- CHML (CHM like Rab escort protein)
- WDR25 (WD repeat domain 25)
- MICAL1 (microtubule associated monooxygenase, calponin and LIM domain containing 1)
- EMSY (EMSY transcriptional repressor, BRCA2 interacting)
- SPSB1 (splA/ryanodine receptor domain and SOCS box containing 1)
- N4BP2L2-IT2 (N4BPL2 intronic transcript 2)
- UCN (urocortin)
- CBL (Cbl proto-oncogene)
- TSGA10 (testis specific 10)
- ITGA8 (integrin subunit alpha 8)
- KCNF1 (potassium voltage-gated channel modifier subfamily F member 1)
- SLC10A1 (solute carrier family 10 member 1)
- SYNDIG1 (synapse differentiation inducing 1)
- PTGER2 (prostaglandin E receptor 2)
- GSTP1 (glutathione S-transferase pi 1)
- KCNK12 (potassium two pore domain channel subfamily K member 12)
- ITM2C (integral membrane protein 2C)
- FOXF2 (forkhead box F2)
- BTNL3 (butyrophilin like 3)
- ERN2 (endoplasmic reticulum to nucleus signaling 2)
- ZNF329 (zinc finger protein 329)
- SETD1A (SET domain containing 1A, histone lysine methyltransferase)
- ARHGEF17 (Rho guanine nucleotide exchange factor 17)
- KCNN1 (potassium calcium-activated channel subfamily N member 1)
- ZNF816 (zinc finger protein 816)
- CHRNB2 (cholinergic receptor nicotinic beta 2 subunit)
- SFTPD (surfactant protein D)
- OR1D2 (olfactory receptor family 1 subfamily D member 2)
- CEP295 (centrosomal protein 295)
- CFAP69 (cilia and flagella associated protein 69)
- FANCC (FA complementation group C)
- H4C1 (H4 clustered histone 1)
- ANXA2P3 (annexin A2 pseudogene 3)
- DYSF (dysferlin)
- TMEM254 (transmembrane protein 254)
- IRGC (immunity related GTPase cinema)
- ZNF286A (zinc finger protein 286A)
- CLDN15 (claudin 15)
- DUSP26 (dual specificity phosphatase 26)
- IRS2 (insulin receptor substrate 2)
- DPY19L1P1 (DPY19L1 pseudogene 1)
- PLTP (phospholipid transfer protein)
- LOC100131510
- LY6D (lymphocyte antigen 6 family member D)
- WLS (Wnt ligand secretion mediator)
- NNAT (neuronatin)
- ALDH3A1 (aldehyde dehydrogenase 3 family member A1)
- SAA3P (serum amyloid A3, pseudogene)
- SPARCL1 (SPARC like 1)
- TNFRSF17 (TNF receptor superfamily member 17)
- LRRC20 (leucine rich repeat containing 20)
- H2AC8 (H2A clustered histone 8)
- GRIN2A (glutamate ionotropic receptor NMDA type subunit 2A)
- SLC67A1-AS (SLC67A1 antisense RNA)
- CHST5 (carbohydrate sulfotransferase 5)
- IFT70A (intraflagellar transport 70A)
- C9 (complement C9)
- MBTPS2 (membrane bound transcription factor peptidase, site 2)
- ZNF211 (zinc finger protein 211)
- FAM110B (family with sequence similarity 110 member B)
- GABRR2 (gamma-aminobutyric acid type A receptor subunit rho2)
- FBXO22 (F-box protein 22)
- GATA4 (GATA binding protein 4)
- ZNF324 (zinc finger protein 324)
- AMPD1 (adenosine monophosphate deaminase 1)
- CAMK4 (calcium/calmodulin dependent protein kinase IV)
- DENND2B (DENN domain containing 2B)
- SLC20A2 (solute carrier family 20 member 2)
- STAB2 (stabilin 2)
- LINC00597 (long independently transcribed non-coding RNA 597)
- SLC16A2 (solute carrier family 16 member 2)
- WDR62 (WD repeat domain 62)
- PCDH12 (protocadherin 12)
- PSAT1 (phosphoserine aminotransferase 1)
- CCL17 (C-C motif chemokine ligand 17)
- CLDN14 (claudin 14)
- ALS2CL (ALS2 C-terminal like)
- LMTK2 (lemur tail kinase 2)
- CCDC71 (coiled-coil domain containing 71)
- MTERF4 (mitochondrial transcription termination factor 4)
- C1QB (complement C1q B chain)
- OR2H1 (olfactory receptor family 2 subfamily H member 1)
- C10orf95 (chromosome 10 open reading frame 95)
- TFAP4 (transcription factor AP-4)
- GNG4 (G protein subunit gamma 4)
- MXD3 (MAX dimerization protein 3)
- DCAF17 (DDB1 and CUL4 associated factor 17)
- F3 (coagulation factor III, tissue factor)
- NDRG1 (N-myc downstream regulated 1)
- SPTBN2 (spectrin beta, non-erythrocytic 2)
- WDR33 (WD repeat domain 33)
- PITX2 (paired like homeodomain 2)
- LARP6 (La ribonucleoprotein 6, translational regulator)
- MMRN2 (multimerin 2)
- VEGFC (vascular endothelial growth factor C)
- ANPEP (alanyl aminopeptidase, membrane)
- LAIR2 (leukocyte associated immunoglobulin like receptor 2)
- H1-5 (H1.5 linker histone, cluster member)

Gene set: pioglitazone-7523
